Oligodendrocyte Intrinsic Mir-27A Remyelination GSE135308 2
Mus musculus, Enrichr library RNAseq Automatic GEO Signatures Mouse

Study: GSE135308
Set type: genes differentially expressed between conditions of a GEO RNA-seq study

Up-regulated or higher (250):
Unc50, Apcdd1, Tgfa, Egln1, Nfkbia, Pdia4, Ptprd, Atp6v0e, Xylt1, Adgrb2, Pcdh15, Sox21, Has2, Jph3, Acaca, Mat2b, Sppl3, Pcdhgc3, Kctd15, Msl1, Col4a1, Bap1, Pum2, Plppr1, Tmem229b,
Cxadr, Mex3d, Ano10, Rnf26, Foxk2, Jmjd1c, Zbed4, Ttyh3, Mfsd1, Tafa5, Igfbp5, Tgfbi, Creld2, Synrg, Galnt10, Ctsf, Col18a1, Enpp1, Spry1, Gm9443, D430019H16Rik, Insyn1, Ptprz1, Atxn1l, Arl2bp,
Serpine2, Lrrc4, Rnf139, Ptch1, Marchf6, Tram1l1, Tbc1d20, H1f0, Slc1a4, Trib2, Spred1, Nxph1, Sipa1l2, Rnf220, Taf5l, Fn1, Bcor, Cd1d1, Col4a2, Arl6ip1, Xbp1, Tm2d2, Gm2a, Mycl, Tril,
Tle4, Pheta1, Trappc10, Zbtb22, Kcnmb4, Gm20716, Brinp2, Calcrl, Arhgef10l, Ttr, Irs2, Sema5b, Pogk, Tmem44, Rtl6, Pum1, Ythdf1, Ednrb, Dll1, Lrp1, Timp3, Tmed1, Olig2, Btg1, Mmp24,
Sox6, Spp1, Stom, Ptn, Nup98, Mfhas1, Dll3, Col12a1, Rnf157, Lix1l, Kansl2, Arhgef4, Ppp1r15b, Sqle, Reep1, Ndfip1, Gas6, Cd24a, Pttg1ip, Ylpm1, Pmel, Tafa1, Ntn1, Zfp12, Tmem176a,
Dcn, Moxd1, Zcchc14, Sbk1, Snx25, St6gal2, Noct, Nav3, Kif13a, Brd2, Brinp1, Col5a2, Nsg1, Lum, Pxdc1, Traf4, Slc38a2, Olig1, Fgfrl1, Tspan3, Sox2, Agap3, Zfta, Zbtb47, Gna12,
Mfsd2a, Mgat1, Rab31, Pdgfra, Rap1gap2, Nsg2, Mfge8, Maneal, A2m, Src, Cdh22, Dnajc14, Cdk19, Dhcr24, Zfp41, Grk6, Cacng7, Acvr1b, Asxl1, Nr2c2, Thap12, Chsy1, Pou6f1, Nell2, Lamb1,
Ythdf3, Atp1b2, Celsr2, Sel1l3, Manf, Dscam, Cspg5, Spast, Myo5b, Clptm1l, Lrig1, Dgat1, Col3a1, Spon1, Ccng2, Nid1, Tsc22d1, Podxl2, Ncan, Tbc1d14, Usp21, Jak2, Cdc42se2, Amotl2, Vangl2,
Tcf12, Laptm4b, Tbpl1, Tspan6, Jun, Rbm15b, Csnk1g2, Slc27a3, Hes5, Ppp1r9b, Brinp3, Gm29013, Gpm6a, Fbxl14, Lama1, Dchs1, Dipk1b, Ap1ar, Pnrc1, Ier3, Fbxo45, Mcm3ap, Asphd2, Notch1, Abhd17c,
Tmem170b, Zmynd19, Snn, Fzd9, Msl2, Lmbr1l, Col7a1, Notch3, Nova1, Lfng, Cntn1, Ythdf2, Gpr153, Tbc1d16, Lrp11, Bbc3, Lnx1, Gas1, Tnk2, Fat4, Ankrd6, Matn4, Tmem35a, Btg2, Ppp1r14b

Down-regulated or lower (250):
Emc2, Metap2, Ahi1, Psma4, Eif1ax, Sltm, Mapre1, Smc3, Elavl3, Sat1, Prdx1, Acox1, Rap1gds1, Picalm, Snx18, Prpf4b, Agps, Kdm5d, Rad23b, Atrx, Vamp7, Abat, Hspb8, Scrn1, Hnrnpf,
Hnrnph2, Caprin1, Csde1, Col20a1, Dnm1l, Septin2, Rpa1, Akap9, Snw1, Eif2s3y, Zranb2, Phgdh, Rbm3, Pcna, Fhl2, Map1b, Osbpl1a, Capzb, Pgk1, Psmd14, Ccdc88a, Hnrnpc, Capn2, Cnn3, Lix1,
Myl6, Septin11, Tpr, Washc4, Bag1, Kif5b, Smarca5, Acbd5, Ugp2, Abce1, Cat, Myef2, H3f3a, Pygb, Ddx3y, Snx4, Atp6v1a, Bcas1, Arpc5, Supt16, Dnaja1, Snx2, Smc4, Etf1, Ckap5,
Cetn3, Stat1, Gbp6, Mobp, Bclaf1, Tpd52, Hmgcs1, Eid1, Golga4, Dhrs1, Aqp4, Fabp7, Map4k4, S100a4, Fabp5, Gmfb, Scp2, Dio2, Dync1li2, Sirt2, Mapt, Cep290, Nol8, Rap1a, Eml1,
Smc2, Capza1, Eprs1, Arhgap5, Smc5, Rsrc1, Lims1, Tax1bp1, Dstn, Ezr, Aldh1l1, Nol7, Clca3a1, Bzw1, Septin7, Bod1l, Ddx5, Actg1, Epb41l2, Gstm1, Fnta, Psip1, Plp1, Rock1, Frmd8,
Lcorl, Gm4631, Hsp90aa1, Vps41, Zfp37, Eif3j2, Idh1, Sbds, Actr2, Ddx1, Gbp3, Actb, Rida, Idi1, Plekha1, Hnrnph1, Psmc6, Sh3bgrl, Gbp7, Ybx1, Zc3h15, Ghitm, Hspa4, Pik3r3, Vbp1,
Rfc1, Barx2, Calm1, Zfp994, Dctn4, Dbi, Stam, Gcc2, Ywhaq, Adamts4, Cnp, Ctnna1, Mbp, Eif2s2, Top1, Fez1, Myl9, Oat, Lrrcc1, Vcp, Ywhaz, Nsa2, Mfap1b, Cenpf, Ik,
Dynlt3, Casp3, Prdx6, Lap3, Rdx, Aldoa, Arid4b, Cfl1, Nap1l1, Ubqln1, Strn, Itpr2, Dars1, Fth1, Morf4l2, Tmsb4x, Cfap36, Cops2, Cacybp, Ppp3ca, Srp54a, Arcn1, Usp8, Fbxo2, Cfap418,
Pdcd4, Aldoc, S100b, Ndrg2, Arpc1b, Scfd1, Glul, Eif2s1, Luc7l3, Hnrnpu, Dync1i2, Chmp5, Oxct1, Dbndd2, Zfp207, Tppp, Acp1, Eif3a, Snx6, Bin1, Ide, Hdlbp, Gap43, Tmod3, Dbt,
Srp54b, Ddc, Mt1, Ktn1, Gapdh, Tagln, Fyttd1, Ssb, Dclk1, Thrap3, Pnisr, Enpp6, Npm1, Cebpz, Kif21a, Ppp1cb, Dtna, Cdc42, Cdc5l, Nars1, Cyb5a, Gng12, Parp1, Hnrnpk, Mphosph8
